# Pexidartinib (hydrochloride)_COLO 205

Organism: Homo sapiens
Source: Harmonizome dataset Tahoe Therapeutics Tahoe 100M Perturbation Atlas
Set type: drug perturbation
Association: gene-drug perturbation associations by differential expression of gene following drug perturbation
Measurement: gene expression by RNA-seq

Pexidartinib (hydrochloride) perturbation in COLO 205 cell line (Tahoe Therapeutics)

Increased expression (100):
SNTB1 RUNX1 MACC1 LRCH1 RNF43 PRELID2 EGLN3 MAN1A1 NRIP1 B4GALT5 SORBS1 CYP3A5 IFNGR1 DNAJC15 EFNB2 GBE1 RAD51B PTBP3 MEIS2 FAT1 CREB3L2 WWOX NDRG1 ARGLU1 TNFRSF21
LRBA ASPH TBL1XR1 RHOBTB3 YAP1 CHST11 ABHD2 EHF ERRFI1 CPEB4 CEMIP2 KLF3 PHLDA1 TCF7L2 GPRC5A TC2N FRK CD46 KIF16B BTBD9 PADI1 ENOX1 MAP3K1 NCKAP5 STK24
DENND4C DSPP ACTR3 FOXP1 CCNL1 TRIM2 ADAM10 UTY SH3PXD2A RASSF6 FHL2 SP3 ARRDC3 STK39 DST TMEM51 STS KLF5 HDAC4 SYNE2 MBOAT2 PHC3 HUWE1 ANK3 ARHGEF12
VCL SLC37A1 ETV6 ZDHHC20 RALGAPA2 YWHAZ SPRED1 ARHGAP32 ANKRD17 PDIA3 MKI67 ELF3 PELI1 SGK1 AOPEP ALPK1 UBAC2 MYH9 VOPP1 TBK1 GAREM1 LMO7 VPS13B DHX15 PTPN12

Decreased expression (100):
- TPT1 (tumor protein, translationally-controlled 1)
- HSPA5 (heat shock protein family A (Hsp70) member 5)
- EPSTI1 (epithelial stromal interaction 1)
- PTMA (prothymosin alpha)
- GAPDH (glyceraldehyde-3-phosphate dehydrogenase)
- SQSTM1 (sequestosome 1)
- B2M (beta-2-microglobulin)
- LYZ (lysozyme)
- XAF1 (XIAP associated factor 1)
- EGR1 (early growth response 1)
- RIGI (RNA sensor RIG-I)
- HLA-B (major histocompatibility complex, class I, B)
- RAB7A (RAB7A, member RAS oncogene family)
- RPS6 (ribosomal protein S6)
- EIF1 (eukaryotic translation initiation factor 1)
- EZR (ezrin)
- IFIT3 (interferon induced protein with tetratricopeptide repeats 3)
- PLA2G2A (phospholipase A2 group IIA)
- RNF213 (ring finger protein 213)
- SP100 (SP100 nuclear body protein)
- H1-0 (H1.0 linker histone)
- RRBP1 (ribosome binding protein 1)
- RPL35A (ribosomal protein L35a)
- AHI1 (Abelson helper integration site 1)
- MX2 (MX dynamin like GTPase 2)
- RPL34 (ribosomal protein L34)
- PERP (p53 apoptosis effector related to PMP22)
- PARP14 (poly(ADP-ribose) polymerase family member 14)
- GOLGB1 (golgin B1)
- RPL7L1 (ribosomal protein L7 like 1)
- FTL (ferritin light chain)
- TMSB10 (thymosin beta 10)
- RSAD2 (radical S-adenosyl methionine domain containing 2)
- AHNAK (AHNAK nucleoprotein)
- TMC5 (transmembrane channel like 5)
- JUN (Jun proto-oncogene, AP-1 transcription factor subunit)
- CANX (calnexin)
- TSHZ2 (teashirt zinc finger homeobox 2)
- UBR2 (ubiquitin protein ligase E3 component n-recognin 2)
- FOS (Fos proto-oncogene, AP-1 transcription factor subunit)
- RPL19 (ribosomal protein L19)
- RPL23 (ribosomal protein L23)
- GMDS (GDP-mannose 4,6-dehydratase)
- UBC (ubiquitin C)
- HLA-C (major histocompatibility complex, class I, C)
- LCN2 (lipocalin 2)
- RPLP1 (ribosomal protein lateral stalk subunit P1)
- RPS8 (ribosomal protein S8)
- RPS24 (ribosomal protein S24)
- IRF1 (interferon regulatory factor 1)
- ZCCHC7 (zinc finger CCHC-type containing 7)
- SDC4 (syndecan 4)
- IFIT2 (interferon induced protein with tetratricopeptide repeats 2)
- CSTB (cystatin B)
- PRRC2C (proline rich coiled-coil 2C)
- ARFGEF2 (ARF guanine nucleotide exchange factor 2)
- MAP7 (microtubule associated protein 7)
- STAT1 (signal transducer and activator of transcription 1)
- EPCAM (epithelial cell adhesion molecule)
- STAT3 (signal transducer and activator of transcription 3)
- RPL26 (ribosomal protein L26)
- INTS6 (integrator complex subunit 6)
- PIBF1 (progesterone immunomodulatory binding factor 1)
- C6orf132 (chromosome 6 open reading frame 132)
- STAU1 (staufen double-stranded RNA binding protein 1)
- RABGAP1L (RAB GTPase activating protein 1 like)
- ERC2 (ELKS/RAB6-interacting/CAST family member 2)
- ARID4B (AT-rich interaction domain 4B)
- LLGL2 (LLGL scribble cell polarity complex component 2)
- MPHOSPH8 (M-phase phosphoprotein 8)
- RPL12 (ribosomal protein L12)
- IFI6 (interferon alpha inducible protein 6)
- PKM (pyruvate kinase M1/2)
- HLA-E (major histocompatibility complex, class I, E)
- ASH1L (ASH1 like histone lysine methyltransferase)
- RPL31 (ribosomal protein L31)
- SLC7A1 (solute carrier family 7 member 1)
- RPL11 (ribosomal protein L11)
- SERF2 (small EDRK-rich factor 2)
- TFRC (transferrin receptor)
- RAB1A (RAB1A, member RAS oncogene family)
- PMP22 (peripheral myelin protein 22)
- GCLC (glutamate-cysteine ligase catalytic subunit)
- RPLP0 (ribosomal protein lateral stalk subunit P0)
- S100A6 (S100 calcium binding protein A6)
- ZMYND8 (zinc finger MYND-type containing 8)
- IFIH1 (interferon induced with helicase C domain 1)
- EIF2AK2 (eukaryotic translation initiation factor 2 alpha kinase 2)
- CYSTM1 (cysteine rich transmembrane module containing 1)
- MUC20 (mucin 20, cell surface associated)
- S100A9 (S100 calcium binding protein A9)
- NPSR1 (neuropeptide S receptor 1)
- ERN1 (endoplasmic reticulum to nucleus signaling 1)
- LOC102724023 (glutamine amidotransferase class 1 domain containing 3B)
- NCOA7 (nuclear receptor coactivator 7)
- DDX60L (DExD/H-box 60 like)
- ZC3HAV1 (zinc finger CCCH-type containing, antiviral 1)
- N4BP2L2 (NEDD4 binding protein 2 like 2)
- SPATA13 (spermatogenesis associated 13)
- NT5C3A (5'-nucleotidase, cytosolic IIIA)
